Organism: Homo sapiens
Source: Harmonizome dataset LINCS L1000 CMAP Signatures of Differentially Expressed Genes for Small Molecules
Set type: small molecule perturbation
Association: gene-small molecule associations by differential expression of gene following small molecule perturbation
Measurement: gene expression by L1000 assay

Increased expression (72):
- EGR1 (early growth response 1)
- PPP3CA (protein phosphatase 3 catalytic subunit alpha)
- DUSP1 (dual specificity phosphatase 1)
- MYBL1 (MYB proto-oncogene like 1)
- HMG20B (high mobility group 20B)
- DNAJC6 (DnaJ heat shock protein family (Hsp40) member C6)
- H2BC5 (H2B clustered histone 5)
- GPRC5B (G protein-coupled receptor class C group 5 member B)
- DEGS1 (delta 4-desaturase, sphingolipid 1)
- CDH1 (cadherin 1)
- AGTR1 (angiotensin II receptor type 1)
- LGR4 (leucine rich repeat containing G protein-coupled receptor 4)
- CX3CR1 (C-X3-C motif chemokine receptor 1)
- KIF14 (kinesin family member 14)
- CCNB2 (cyclin B2)
- RBBP6 (RB binding protein 6, ubiquitin ligase)
- MT1HL1 (metallothionein 1H like 1)
- TNIK (TRAF2 and NCK interacting kinase)
- STAR (steroidogenic acute regulatory protein)
- CAPN2 (calpain 2)
- H2BC12 (H2B clustered histone 12)
- GAS2L1 (growth arrest specific 2 like 1)
- CDKN1A (cyclin dependent kinase inhibitor 1A)
- MT2A (metallothionein 2A)
- CAST (calpastatin)
- H2AC25 (H2A clustered histone 25)
- NACC2 (NACC family member 2)
- NTS (neurotensin)
- FOLR1 (folate receptor alpha)
- STXBP1 (syntaxin binding protein 1)
- MS4A1 (membrane spanning 4-domains A1)
- RRAS2 (RAS related 2)
- TFF1 (trefoil factor 1)
- TLE1 (TLE family member 1, transcriptional corepressor)
- PRSS2 (serine protease 2)
- PHLDA2 (pleckstrin homology like domain family A member 2)
- CYP3A5 (cytochrome P450 family 3 subfamily A member 5)
- PAN2 (poly(A) specific ribonuclease subunit PAN2)
- CLSTN1 (calsyntenin 1)
- SH2B3 (SH2B adaptor protein 3)
- H2AC8 (H2A clustered histone 8)
- LDLR (low density lipoprotein receptor)
- H1-2 (H1.2 linker histone, cluster member)
- BPHL (biphenyl hydrolase like)
- RRAGC (Ras related GTP binding C)
- NMU (neuromedin U)
- SERPINA3 (serpin family A member 3)
- MT1H (metallothionein 1H)
- MT1M (metallothionein 1M)
- H2AC6 (H2A clustered histone 6)
- RUNX3 (RUNX family transcription factor 3)
- NNMT (nicotinamide N-methyltransferase)
- ZCCHC14 (zinc finger CCHC-type containing 14)
- MT1G (metallothionein 1G)
- NPTX2 (neuronal pentraxin 2)
- PDLIM5 (PDZ and LIM domain 5)
- MT1F (metallothionein 1F)
- FOS (Fos proto-oncogene, AP-1 transcription factor subunit)
- HOOK2 (hook microtubule tethering protein 2)
- 1060P11.3
- NR4A3 (nuclear receptor subfamily 4 group A member 3)
- DST (dystonin)
- MT1X (metallothionein 1X)
- KTN1 (kinectin 1)
- IER5 (immediate early response 5)
- SERPINA5 (serpin family A member 5)
- MT1E (metallothionein 1E)
- SEC62 (SEC62 preprotein translocation factor)
- CDC25B (cell division cycle 25B)
- KDM4B (lysine demethylase 4B)
- FOSB (FosB proto-oncogene, AP-1 transcription factor subunit)
- NELL2 (neural EGFL like 2)

Decreased expression (117):
- S100P (S100 calcium binding protein P)
- MFAP2 (microfibril associated protein 2)
- INSIG2 (insulin induced gene 2)
- C1R (complement C1r)
- RAPGEF5 (Rap guanine nucleotide exchange factor 5)
- WFDC2 (WAP four-disulfide core domain 2)
- GPC3 (glypican 3)
- RNASE4 (ribonuclease A family member 4)
- FABP5 (fatty acid binding protein 5)
- MXRA5 (matrix remodeling associated 5)
- GUCY1A1 (guanylate cyclase 1 soluble subunit alpha 1)
- DUSP11 (dual specificity phosphatase 11)
- XIST (X inactive specific transcript)
- LAMP5 (lysosome associated membrane protein 5)
- PSPH (phosphoserine phosphatase)
- IFITM2 (interferon induced transmembrane protein 2)
- KCNJ2 (potassium inwardly rectifying channel subfamily J member 2)
- MPZL2 (myelin protein zero like 2)
- CXCL8 (C-X-C motif chemokine ligand 8)
- EYA2 (EYA transcriptional coactivator and phosphatase 2)
- TOPBP1 (DNA topoisomerase II binding protein 1)
- DDX17 (DEAD-box helicase 17)
- POU2AF1 (POU class 2 homeobox associating factor 1)
- ADGRE5 (adhesion G protein-coupled receptor E5)
- IGFBP5 (insulin like growth factor binding protein 5)
- KRT13 (keratin 13)
- PLTP (phospholipid transfer protein)
- UGT2B28 (UDP glucuronosyltransferase family 2 member B28)
- PCP4 (Purkinje cell protein 4)
- GUCY1B1 (guanylate cyclase 1 soluble subunit beta 1)
- ZFPM2 (zinc finger protein, FOG family member 2)
- GCA (grancalcin)
- PLBD1 (phospholipase B domain containing 1)
- ARHGDIB (Rho GDP dissociation inhibitor beta)
- CALB1 (calbindin 1)
- NIBAN1 (niban apoptosis regulator 1)
- STK39 (serine/threonine kinase 39)
- GOLT1B (golgi transport 1B)
- GLUL (glutamate-ammonia ligase)
- PKIA (cAMP-dependent protein kinase inhibitor alpha)
- ACTG2 (actin gamma 2, smooth muscle)
- ANK3 (ankyrin 3)
- G0S2 (G0/G1 switch 2)
- IL1R1 (interleukin 1 receptor type 1)
- CCNE2 (cyclin E2)
- SOX4 (SRY-box transcription factor 4)
- COL3A1 (collagen type III alpha 1 chain)
- IGF1R (insulin like growth factor 1 receptor)
- LPAR1 (lysophosphatidic acid receptor 1)
- NREP (neuronal regeneration related protein)
- WEE1 (WEE1 G2 checkpoint kinase)
- TSPAN6 (tetraspanin 6)
- E2F2 (E2F transcription factor 2)
- MSH6 (mutS homolog 6)
- COBLL1 (cordon-bleu WH2 repeat protein like 1)
- ADH5 (alcohol dehydrogenase 5 (class III), chi polypeptide)
- COL1A2 (collagen type I alpha 2 chain)
- MCM2 (minichromosome maintenance complex component 2)
- RGCC (regulator of cell cycle)
- SULF1 (sulfatase 1)
- PTGS2 (prostaglandin-endoperoxide synthase 2)
- CDH11 (cadherin 11)
- APP (amyloid beta precursor protein)
- COL6A1 (collagen type VI alpha 1 chain)
- COL6A2 (collagen type VI alpha 2 chain)
- HOXA5 (homeobox A5)
- LMNB1 (lamin B1)
- TCN1 (transcobalamin 1)
- CA2 (carbonic anhydrase 2)
- CD34 (CD34 molecule)
- SLIT2 (slit guidance ligand 2)
- CKAP4 (cytoskeleton associated protein 4)
- TOMM70 (translocase of outer mitochondrial membrane 70)
- B3GNT1
- CXCL6 (C-X-C motif chemokine ligand 6)
- FMOD (fibromodulin)
- RAB25 (RAB25, member RAS oncogene family)
- MBP (myelin basic protein)
- CDCA4 (cell division cycle associated 4)
- CDK1 (cyclin dependent kinase 1)
- PPP1R12B (protein phosphatase 1 regulatory subunit 12B)
- C1S (complement C1s)
- MCM5 (minichromosome maintenance complex component 5)
- IFITM3 (interferon induced transmembrane protein 3)
- PDGFRL (platelet derived growth factor receptor like)
- CA12 (carbonic anhydrase 12)
- AGR2 (anterior gradient 2, protein disulphide isomerase family member)
- CD24 (CD24 molecule)
- IRF1 (interferon regulatory factor 1)
- GAS7 (growth arrest specific 7)
- FBLN1 (fibulin 1)
- TOP2A (DNA topoisomerase II alpha)
- CD200 (CD200 molecule)
- EMX2 (empty spiracles homeobox 2)
- LOX (lysyl oxidase)
- CEACAM6 (CEA cell adhesion molecule 6)
- MAOA (monoamine oxidase A)
- IMPA2 (inositol monophosphatase 2)
- UBE2C (ubiquitin conjugating enzyme E2 C)
- KDELR3 (KDEL endoplasmic reticulum protein retention receptor 3)
- MTHFD2 (methylenetetrahydrofolate dehydrogenase (NADP+ dependent) 2, methenyltetrahydrofolate cyclohydrolase)
- TRIB1 (tribbles pseudokinase 1)
- EFEMP1 (EGF-like fibulin extracellular matrix protein 1)
- IL2RG (interleukin 2 receptor subunit gamma)
- ASPN (asporin)
- PVALB (parvalbumin)
- IFITM1 (interferon induced transmembrane protein 1)
- ARG1 (arginase 1)
- EIF5A (eukaryotic translation initiation factor 5A)
- CADM1 (cell adhesion molecule 1)
- CD58 (CD58 molecule)
- MCM6 (minichromosome maintenance complex component 6)
- AKR1B10 (aldo-keto reductase family 1 member B10)
- VCAM1 (vascular cell adhesion molecule 1)
- GATM (glycine amidinotransferase)
- PTGIS (prostaglandin I2 synthase)
- TAGLN (transgelin)

Gene set: BRD-K64890080_BI-2536_HT29_24_h_0.04_um
